Gene list: SA-427543
Species: Homo sapiens
Database: Enrichr library LINCS L1000 Chem Pert Consensus Sigs
Set type: genes differentially expressed after treatment with a drug or compound
Resource: https://maayanlab.cloud/sigcom-lincs/#/Download

Up-regulated or higher (248):
A2M, ABCG1, ADAM10, ADGRF5, ADGRG2, AIDA, ALDH5A1, ANGPT2, AQP3, ARHGAP29, ARHGEF3, ARNT2, ASAP1, ASPH, ASRGL1, ATAD2, ATP1A1, AUTS2, BCHE, BFAR, BPHL, CACNA1D, CADM1, CALCRL, CALD1,
CANX, CCL21, CCNA2, CCNB2, CD1B, CD1E, CD34, CD36, CD44, CDC20, CDC25A, CDC45, CDH5, CELSR1, CENPF, CFI, CHCHD7, CHN1, CKAP5, CLTC, COBLL1, COL15A1, COL21A1, COL9A3, COPS5,
CPE, CRKL, CRYBG1, CSRP2, CTSH, CUL1, CXADR, CYP4B1, DAXX, DAZAP2, DCBLD2, DIRAS3, DKK1, DLAT, DLK1, DNMT1, DPP4, DPYD, EEF1D, EGFL6, EIF3H, ELP1, EPAS1, EPN2, ESRP1,
EXO1, EXOC5, FDX1, FGF13, FKBP5, FN1, FN3KRP, FOXM1, FYB1, FZD6, G3BP1, GABRE, GANAB, GASK1B, GDE1, GGCT, GIMAP6, GPC3, GPR88, GSN, GSTA1, GSTT1, GTF2I, GUCY1A1, HACD2,
HEY1, HEY2, HIGD2A, HIPK3, HLA-DQA1, HMG20B, HMGB2, HNMT, HNRNPAB, HOMER2, HOXB6, HOXC6, HS3ST3A1, HSPA8, IARS2, IGF2BP3, IL17RB, IL27RA, IL33, ITGA5, ITGA6, ITPR1, KCTD12, KIF20A, KIT,
LAMP3, LDHB, LIMCH1, LSM5, MAF, MAGEA12, MAGEA3, MAGEA6, MAPK14, MBNL1, MECOM, MEIS2, MFSD12, MGP, MIA, MKI67, MPPED2, MPZL2, MSMB, MTUS1, MUC16, MYBL1, NDRG1, NFATC3, NID1,
NOLC1, NOTCH2, NPM1, NR2F1, NR2F2, NRGN, NRN1, NRP1, NUBP1, NUCLEOLIN, NUP205, NUSAP1, NVL, OGN, PALMD, PCDH9, PDAP1, PDE10A, PDZD2, PFKP, PHLDA1, PIP4K2B, PLA2G15, PLAGL1, PLK1,
PLLP, PLOD1, PLPPR4, PMEPA1, PMP22, PNN, PODXL, POLR1C, PPP3CA, PRAME, PRKCA, PRKCD, PSMC3, PTDSS1, PTPRF, PUF60, RAB40B, RAMP3, RBM34, RBMX, RDX, REXO2, RGCC, RNASET2, RPL36AL,
RPP38, RPS4Y1, RRS1, S100B, SAMHD1, SCGB1A1, SCML1, SDC2, SERINC5, SET, SFRP1, SHB, SHC1, SIGMAR1, SLC35F2, SMAD1, SNRPD1, SNRPE, SORL1, SRSF1, ST14, STAP1, STIMATE, STK10, STK17A,
TACSTD2, TBL1XR1, TCEA1, TFCP2, TFRC, TGFB1, TGFBR2, THEM6, TLR4, TMEM255A, TMEM259, TMX2, TMX4, TSPYL5, TWSG1, TYMS, UBE2E3, UFC1, USP13, WWTR1, ZDHHC6, ZFYVE21, ZNF395

Down-regulated or lower (250):
MAP3K8, CYB5R1, HSPA6, HMGCS1, TSPO, ASNS, CTH, ZKSCAN1, CDKN1A, GPX2, RABAC1, SPCS3, HMGCS2, OLFM4, CRCT1, DDIT3, S100A14, CRK, CXCL6, ATP2A3, FUT8, KRT20, TES, AKR1B10, HMGCR,
GJA1, ECM1, SLAMF7, IFI30, IGFBP6, PCK2, SSR4, CRELD2, ATP2A2, DNAJB9, KCNJ16, SLC7A5, TRIP6, PLBD1, AREG, ARMCX3, SLC7A1, MMP10, KAZN, ITGB4, FTH1, S100A8, CTSK, VCAM1, TM4SF4,
PLXNB2, TST, AKR1C1, MZB1, SYT1, TXNDC9, ID1, IL1A, PTPRD, JUP, RND3, SOD2, PTGIS, CKAP4, TALDO1, YPEL5, FOSL2, PLIN2, S100A9, AGT, PER1, VAMP1, KRT19, TMEM14A, PLTP,
DDIT4, SLC5A6, AKR1C2, TSC22D3, TENT5C, CXCL13, GALNT1, HMOX1, HSPB8, TUFT1, SLC7A11, TUBA4A, PSTPIP2, TTC39A, TSC22D1, SCG5, UNC50, LCK, LMCD1, PTN, TGIF1, OSER1, FST, TNFAIP2, ZC3H12A,
UCHL1, MT1X, SCGB2A2, CLU, HSPA2, CHAC1, ST18, AMIGO2, PBX1, JCHAIN, ERBB2, BASP1, ACAA2, DUSP5, KLRD1, FEZ1, POU2AF1, S100A12, LIPG, ALDH3A1, MT1E, CSRP1, CA12, FSD1, ACKR3,
INSIG1, TNFAIP6, SLC38A1, STC2, PDZK1IP1, ATF3, CTSZ, FASN, MXRA7, FXYD3, NEFH, TNNT1, BIRC3, G0S2, KLF10, SYNGR3, IL32, DSE, AOC1, ADIRF, SLC15A2, SPATS2, FHL1, HERPUD1, BIN1,
LYPD3, CBLB, RPA3, PDE4A, IFI27, MT1F, DUSP2, SCD, KRT7, SRC, ADH5, AKR1C3, CD9, PFKM, CHI3L1, PLA2G4C, CXCL8, S100P, CFD, TICAM1, SNCA, MT1M, SLC1A3, FBXO11, GSDME,
GALNT14, TPM2, IFITM1, TSPAN5, EMP1, HNRNPH2, ADA, CXCL3, ZNF423, IL2RB, MTA1, SEL1L3, CRNN, SFN, MS4A1, HSPA13, KLF9, TSPAN1, NAMPT, ABL1, TIPARP, TRIM29, DNAJC6, SPINK1, AMOTL2,
GALNT6, CXCL1, GOLPH3L, ALDH7A1, PHGDH, LST1, SERPINB1, PTGES, ANXA6, FGFBP1, BEX1, CLC, LCN2, TNFRSF17, CANT1, PREB, GC, SIK1, FBLN1, CCDC69, CLCN3, UGCG, NKG7, CD163, IER5,
CRISPLD2, EAF2, CAMK2N1, FKBP11, AGR2, GGH, PPM1B, ITGA8, C1S, ZSCAN18, CD8A, TSKU, PI3, BACH1, RAB11FIP1, GBP2, HOPX, FGFR3, ERLIN2, CST3, CEACAM6, RHOB, TRIM16, MFAP5, ANXA9
